Set: BB-72-TP61_0.1uM
Species: Homo sapiens
Database: Harmonizome dataset NIBR DRUG-seq U2OS MoA Box Gene Expression Profiles
Description: Dose=0.1uM, 4-methoxy-N-[1-methyl-3-(naphthalen-1-yl)-4-oxo-1,4-dihydroquinolin-2-yl]benzamide (Novartis, 4902756)
Link: https://pubchem.ncbi.nlm.nih.gov/compound/4902756
Set type: drug perturbation
Association: gene-drug perturbation associations by differential expression of gene following drug perturbation
Measurement: gene expression by RNA-seq

Increased expression (14):
BLOC1S1, RPL13A, RPL18A, PSMD12, PHPT1, ZNF592, COX8A, TMEM151B, APRT, RPL35A, RPL18, EIF5AL1, BLVRB, CENPX

Decreased expression (1):
- SRSF2 (serine and arginine rich splicing factor 2)
